Organism: Mus musculus
Source: Enrichr library HDSigDB Mouse 2021
Set type: gene signatures collected for Huntington's disease research
Resource: https://www.hdinhd.org/

Genes (34):
Rtn2, Pkib, Rpa1, Uba52, Septin11, Zfx, Tshz3, Usp9y, Kdm5c, Nsmce1, Trim61, Dpf2, Crybb2, Pggt1b, Ddx3y, Nlrp2, Vps72, Mast4, Ddx3x, Tspyl5, Hmg20b, Elp5, Helq, Rps4x, Tob1,
Sod3, Rps26, Ctsf, Rbm46, Kdm5d, Eif1ax, Cat, Usp9x, Thsd4

Gene list: Genes Up-Regulated In Expression In SA01 Vs VUB03 MPCs GSE7177
Study: GSE7177
